Organism: Homo sapiens
Source: Harmonizome dataset LINCS L1000 CMAP Signatures of Differentially Expressed Genes for Small Molecules
Set type: small molecule perturbation
Association: gene-small molecule associations by differential expression of gene following small molecule perturbation
Measurement: gene expression by L1000 assay

Increased expression (35):
- 1060P11.3
- ADGRF5 (adhesion G protein-coupled receptor F5)
- ADIRF (adipogenesis regulatory factor)
- AMIGO2 (adhesion molecule with Ig like domain 2)
- CHIC2 (cysteine rich hydrophobic domain 2)
- CXCL13 (C-X-C motif chemokine ligand 13)
- DHRS2 (dehydrogenase/reductase 2)
- DNAJB1 (DnaJ heat shock protein family (Hsp40) member B1)
- EREG (epiregulin)
- EVI2A (ecotropic viral integration site 2A)
- FNTA (farnesyltransferase, CAAX box, subunit alpha)
- GOLGA8A (golgin A8 family member A)
- GOLGA8B (golgin A8 family member B)
- HBP1 (HMG-box transcription factor 1)
- HECA (HECA ribonucleoprotein granule regulator)
- HMOX1 (heme oxygenase 1)
- HSD17B11 (hydroxysteroid 17-beta dehydrogenase 11)
- KDM3A (lysine demethylase 3A)
- KIF14 (kinesin family member 14)
- LOC100272216
- MELK (maternal embryonic leucine zipper kinase)
- MTA1 (metastasis associated 1)
- MYO6 (myosin VI)
- N4BP2L2 (NEDD4 binding protein 2 like 2)
- NKTR (natural killer cell triggering receptor)
- PHIP (PHIP subunit of CUL4-Ring ligase complex)
- RB1CC1 (RB1 inducible coiled-coil 1)
- RIOK3 (RIO kinase 3)
- SEMA3C (semaphorin 3C)
- SFRP4 (secreted frizzled related protein 4)
- SLC38A1 (solute carrier family 38 member 1)
- SULF1 (sulfatase 1)
- TFAP2A (transcription factor AP-2 alpha)
- WASHC4 (WASH complex subunit 4)
- WSB1 (WD repeat and SOCS box containing 1)

Decreased expression (48):
ADAMTS1, SDC4, SH3BP4, SOX9, CIAPIN1, ELP1, PDLIM4, WFDC2, ANP32A, PKM, SCG2, SLC11A2, TCN1, MAT2A, TLCD3A, PI3, CCL2, DDIT4, ENO1, TNC, ARID5B, PTX3, NFKBIA, PRMT1, CBR1,
GSN, AKAP12, SLC16A3, ISG15, C3, ID2, LGALS3BP, BNIP3, UGCG, NEFL, SPATS2L, CD59, CHPT1, SERPINE1, AQP3, NKX3-1, KDELR3, ATP6V0E2, AMD1, CCL20, ARL6IP5, PPIF, RHOB

Gene set: BRD-K34332553_-666_HA1E_6.0_h_10.0_um
